Gene list: MMP3
Species: Homo sapiens
Database: Harmonizome dataset CM4AI KOLF21J CRISPRi Gene Perturbation Atlas
Description: matrix metallopeptidase 3. Proteins of the matrix metalloproteinase (MMP) family are involved in the breakdown of extracellular matrix in normal physiological processes, such as embryonic development, reproduction, and tissue remodeling, as well as in disease processes, such as arthritis and metastasis. Most MMP's are secreted as inactive proproteins which are activated when cleaved by extracellular proteinases. This gene encodes an enzyme which degrades fibronectin, laminin, collagens III, IV, IX, and X, and cartilage proteoglycans. The enzyme is thought to be involved in wound repair, progression of atherosclerosis, and tumor initiation. The gene is part of a cluster of MMP genes which localize to chromosome 11q22.3. [provided by RefSeq, Jul 2008] (NCBI Entrez Gene Database, 4314)
Set type: gene perturbation
Association: gene-gene perturbation associations by differential expression of gene A following perturbation of gene B
Measurement: gene expression by RNA-seq

Increased expression (256):
FOXD1, MS4A4E, MS4A4A, GPR55, SIGLECL1, PLIN4, HCRTR1, CNTNAP4, TOMM20L, NOD2, TNFSF15, RRAD, VTN, ASB15, IZUMO4, ATP13A5, OR2A1, USH1G, TAS2R3, PIGZ, XPNPEP2, TMPRSS11A, CST11, CD5, SELPLG,
UMOD, LRRC14B, AADACL3, RGPD4, CX3CR1, TCP11, NPIPA8, SPINK13, RFX6, NAA11, MMP21, IL2RG, TAS2R13, TAS2R10, MS4A15, USP50, FFAR4, PAX6, PAX7, LILRB3, SIGLEC7, GPR22, SLC23A3, TRIM74, SLC9C2,
GADL1, CACNG1, PRDM13, GDA, DRC5, JAML, CCDC187, BBLN, DEFB108B, ALDOB, PTH1R, GBP6, MCHR1, MGAT4D, KRT86, C20orf202, TMEM270, ACP4, OR2I1, IGBP1C, THSD8, C8orf90, H2BK1, C17orf113, GREP1,
RHEX, SMIM43, POU2AF2, MUCL3, C1QTNF9B, TMPRSS7, ACSL5, CLDN22, S100G, SLC12A3, TBX3, GDF10, OR9H1, CXCL11, OR2AT4, MSX2, TMEM235, PANX3, ZAR1L, GDF9, TNFSF8, OR1C1, TREX2, ASB4, WNT16,
OR52E4, MAGIX, FAM228A, GATA2, GATA6, SOAT2, IRF5, CERKL, DAND5, CARNS1, EPO, SUN3, DHH, TEKT1, TBC1D26, SLFN12L, GH2, CHRM1, CLCNKA, GRAP2, TRPM5, C8orf89, MAEL, LAMP5, LRRC74B,
P2RX1, PRSS54, IL9R, OXGR1, HMGCS1, CALHM3, OLFML1, GOLGA6B, TIGD3, CEBPE, CXCR5, PKD2L1, SULT2A1, CMTM2, BTNL8, MAGEA11, ENTPD3, LRRC46, SERINC4, CCL27, KCNK7, PSMA8, CTXN2, TEX38, IL17B,
SLC36A2, NLRP9, OSR1, LKAAEAR1, CNDP1, HRG, MMRN2, MORC1, MEIS1, SPDEF, GPRC6A, GPT, NR4A3, NXF2B, GAS2L2, IFNK, MMP12, ITIH2, MESP1, NKPD1, TMEM31, GSTA1, PRR22, HIC1, OR52I2,
GPR179, GOLGA8T, CEACAM21, IBSP, TLR3, SH2D4B, LYPD6, CCDC57, SPATS2L, ESRP1, NDST3, NUBPL, EBLN1, CPT1A, WDR82, CRYZL1, NEDD8, TET2, CNTD1, WNK2, CABIN1, PLXNA4, LINC02762, ALX4, PLEKHA3,
ZFP57, CYP26A1, POLR3E, ADAMTS12, KCTD21, FETUB, TTC14, OPTC, SCT, RSPH14, SPON2, CD7, BTBD6, TMEM187, CLDN12, LOXHD1, FABP12, STOML3, ARHGAP32, FAT1, TRIM13, STXBP2, MRPL21, SRD5A3, PPIL1,
FLII, SYK, MFN2, DLC1, S100A14, CLEC2D, GPX8, ZBTB38, GMCL1, ADNP, DECR1, L2HGDH, DMXL2, SPP1, PSD, GABBR2, LMAN1, SLC24A3, OSGEP, MRPL54, TRIM5, RUNDC1, DNAJB11, ANKRD39, TMEM51,
ZCCHC10, RAP1GAP, GPR161, CALN1, SLC9A5, DHX33

Decreased expression (117):
TLDC2, TMEM86A, POTEF, TRPV6, BATF2, UBE2U, OLIG1, PDCL3, CLIC5, KCNJ4, NAT16, HSBP1L1, KCTD4, EMCN, ZNF487, KCNU1, CPLX4, DCST1, MAGED4, DNAH1, GMFG, TMEM215, CSTL1, NXPH3, KLHL6,
ZNF70, HLA-DOB, MESP2, H4C1, ATP10B, MARCHF9, MARCHF4, CCNA1, BHLHA15, HSPB6, CATSPER3, CER1, C11orf96, PDE6A, SYCP2, TBX22, TFPI, NBPF14, CCDC27, FAM209B, CHRD, CCDC172, SLC67A1, ACO2, ADGRA2,
ESR1, SPDYE18, ARHGEF3, ANKH, UBR3, STAC, INMT, TCF12, CARMIL3, C6orf163, C1QTNF2, FAM156A, IQUB, SPN, HDGF, PRR19, ARHGAP30, DCLK2, LIPH, RLN1, LAG3, UNC13A, GINS3, TP53TG5, CDC6,
CHRNB4, CFAP90, SEZ6, UBALD2, CEP76, SSB, NPIPB5, ZNF500, ZNF704, NDUFB4, ECHDC3, SFXN3, CSPG4, RBM46, POLR2J2, RNF168, BCAT2, ZNF425, C9orf78, BCL2L14, TRUB1, GALM, ZNF639, FBXO33, TAF1B,
SLC25A13, H4C6, SNU13, DUSP2, ANGPT1, ISG15, MPV17L, TTC19, INTS11, ACADS, TBC1D15, ITPR1, ST14, TOR4A, WDR7, SELENON, RMND5B
